Rhodomyrtoxin-B
Homo sapiens, Enrichr library LINCS L1000 Chem Pert Consensus Sigs

Set type: genes differentially expressed after treatment with a drug or compound
Resource: https://maayanlab.cloud/sigcom-lincs/#/Download

Up-regulated or higher (236):
ABCC3, ABHD4, ADAMTS1, ADM, AREG, ARFGAP3, ARHGEF2, ARMCX3, ASNS, ASS1, ATF3, ATF4, ATP2B1, BCAT1, BCL6, BHLHE41, BLVRB, BNIP3L, BTG1, BTK, CAST, CBLB, CBS, CCL20, CCNB1IP1,
CCPG1, CD55, CDK5RAP3, CDK7, CDKN1A, CEBPB, CEBPG, CEMIP, CEP57, CHAC1, CHST2, COQ8A, CTBS, CTH, CTSL, CXCL2, CXCL8, CYP1B1, CYP51A1, DDIT3, DDIT4, DEPP1, DHCR7, DNAJB2, DNAJB9,
DNAJC10, DUSP5, DUSP6, EIF1, EIF1AY, EIF2AK3, EIF4EBP1, FADS1, FAM114A1, FBN2, FKBP11, FOSL1, FOSL2, FOXO3, G0S2, GABARAPL1, GADD45A, GBP2, GDF15, GFPT1, GFPT2, GLRX, GOLGB1, GOLT1B, GPRC5A,
GTPBP2, GYPC, HBP1, HECA, HERPUD1, HMGCS1, HMOX1, HSPA13, HSPA5, IBTK, IDI1, IFRD1, IL32, IL6, INHBA, INHBE, INSIG1, INSR, ISG20, ITPR3, JUND, KCNK1, KDELR3, KDM3A, KDM7A,
KLF6, KLHL24, KRT20, LAMB3, LARP6, LDLR, LGALS4, LONP1, LPIN1, LRP10, LSS, LY96, MAFF, MAP1LC3B, MBNL2, MCTP1, MGLL, MICAL2, MKNK2, MME, MMP19, MMP3, MS4A1, MSMO1, MT1F,
MT1M, MT1X, MTHFD2, MTMR11, MXI1, MYC, MYDGF, MYO1D, NAMPT, NDRG1, NEU1, NFIL3, NOTCH2NLA, NPC1, NUPR1, OFD1, OGT, OPTN, P4HA2, PCK2, PDE4DIP, PDGFA, PGGHG, PHGDH, PHLDA2,
PLA2G2A, PLAUR, PLOD2, PMAIP1, PPP1R15A, PSAT1, PTGS2, PTX3, PXDC1, PYCR1, PYROXD1, RAB9A, RABAC1, RABGGTB, RBM34, RBP4, RCN1, RDH11, REG1A, RELB, RIOK3, RIPK2, RND3, RNF187, RNMT,
RRBP1, RSL24D1, S100P, SC5D, SCD, SDC4, SEC24A, SEC24D, SEC31A, SEC62, SEL1L3, SERP1, SERPINB2, SH3GLB1, SHMT2, SLC19A2, SLC1A5, SLC33A1, SLC38A1, SLC39A14, SLC3A2, SLC67A1, SLC7A1, SLC7A11, SLC7A7,
SPINK1, SPINK4, SQLE, SQSTM1, SSR4, STC2, STK26, TAOK3, TAX1BP1, TFF1, TGIF1, TIMM9, TIPARP, TNFRSF10B, TNIP1, TPBG, TRIB3, TSC22D1, TSC22D3, TSPYL2, TTC3, TUFT1, TXNIP, TXNRD1, UAP1,
UFM1, UGDH, UPP1, VEGFA, WBP2, WDR45, WIPI1, XBP1, XPOT, ZFP36L1, ZNF277

Down-regulated or lower (247):
ATP6V0D1, CENPM, LUM, SEPHS1, CDK1, CCND3, PFN2, RBP1, ABCD3, LAPTM4B, MX1, MYBL2, PBK, DSCC1, CCNA2, CENPN, CXCL14, PTTG1, TNFSF10, DTYMK, FGL2, MCM10, NCAPH, UBE2S, IMPA2,
ID3, TMPO, ANP32A, MARCKSL1, PDGFD, MCM2, HOXB2, MCM4, PUF60, HOXB7, TROAP, ATAD2, CCNF, PLK2, PGAM1, OIP5, PLK1, TUBB4B, PDSS1, HSPA1A, PRPF4, RTN3, ROBO1, VRK1, RFC2,
B4GAT1, NUP37, TACC3, SFPQ, CDC25A, NSL1, IFIT1, TPX2, HAT1, COL3A1, FGFR3, FRZB, TRIM14, EIF5A, S100A8, NDUFB3, HMGN3, ITGA6, NCAPG2, ZNF544, ESR1, CYP4B1, CD93, NUDT1, TRMT5,
FANCI, PAICS, LMNB2, PPP2R1B, SPA17, CDCA3, ASPM, CD200, HELLS, UBE2C, RANBP1, KIF15, KIF14, RAD54B, NEIL3, HNRNPM, RRM2, RCAN2, AQP3, FEN1, AUTS2, HMMR, SKP2, PCYOX1L, MRPL20,
LRIG1, TRIP13, CDH1, KCTD12, GINS1, NUSAP1, ZWINT, MCM3, KRT5, KIF4A, SPC25, PCNA, LDB2, SMARCA1, NR2F1, EED, AURKA, GMNN, FOXM1, TOP2A, TCF4, ATP6V0E2, HJURP, STARD7, NUTF2,
PRKAR2B, SLIRP, FBLN5, SNRNP25, EXO1, POLE2, WWTR1, SLPI, CNN3, HMGB3, PSMD6, TFDP1, MEIS1, CDKN2C, RGS4, CDC45, MYH10, ACTA2, DTL, KIF18B, SUV39H1, BANF1, SPAG5, SHQ1, SMC2,
CENPF, KIF11, PRC1, OAS3, SCGB1D2, POP5, DEPDC1, CHEK2, SMC4, PIMREG, CBFB, RGS5, MRPS28, CSRP2, GINS2, GPAA1, UNG, C3, ESPL1, NELFCD, COL1A2, DLGAP5, PSRC1, RBM14, POLR2L,
CDCA8, ARL6IP1, FANCG, SNRNP40, NLRP2, MAPRE1, ID1, PRIM1, EMP2, POLA1, TUBB3, RFC5, TSPAN12, STMN1, ADD3, DEFB1, TOMM22, CDC20, E2F8, MEIS2, TMEM14A, DNAJA1, SRSF3, RRS1, KPNA2,
NUP107, SPDL1, TGFBR2, ASH2L, MPZL2, SELENOT, TRHDE, CRIP1, NDC80, MCM5, SLC15A2, NETO2, GJA1, ACTG2, FASTKD1, BIRC5, LMNB1, HNRNPD, CALD1, POLR3K, QDPR, TMX4, SCGB2A1, ASRGL1, ACOT7,
GAL, MELK, BUB1, LCMT2, FABP5, NSF, PLBD1, AURKB, KIF20A, CSE1L, LYPD1, ASF1B, PBX3, GTSE1, TUBB, SAMHD1, PEG10, UBE2N, CEP55, KIFC1, CDC7, KIF2C
